Organism: Homo sapiens
Source: Enrichr library LINCS L1000 Chem Pert
Set type: genes differentially expressed after treatment with a drug or compound
Resource: https://clue.io/

Up-regulated or higher (42):
RPA1, PPP6R1, WNT7A, PLXNA1, CTRB2, RFX1, HSPA13, ATN1, PPP2R5D, GPNMB, PPP1R14B, ZNF839, RGS5, ANK2, TG, BMP3, CBX8, IQGAP1, REEP4, BTF3P11, APOBEC3G, SLC27A3, NRF1, SOX11, WSB2,
NAV2, ZRSR2, ZNF93, ZNHIT1, KCNK7, ADSL, KLC2, FKBP1A, ZPBP, POLR1HASP, FN1, ZP2, KARS1, DKFZP434A062, NPEPL1, POU4F2, CREB1

Down-regulated or lower (27):
ATP5MJ BBX CAPN10 CASK CCDC144A CDK19 CHD3 CHN2 CSNK1A1 CTBS DAG1 DCTN3 DENR DNAH3 DSP DYNLT1 EIF6 ELK4 FAM186A FTSJ1 GINS3 KXD1 RFC2 SATB1 SLC35F2
SPDL1 WASHC3

Gene list: CPC004 PC3 24H-erythrosine sodium-10.0
